Gene list: BRD-K53972329_ruxolitinib_BT20_3_h_1.11_um
Species: Homo sapiens
Database: Harmonizome dataset LINCS L1000 CMAP Signatures of Differentially Expressed Genes for Small Molecules
Set type: small molecule perturbation
Association: gene-small molecule associations by differential expression of gene following small molecule perturbation
Measurement: gene expression by L1000 assay

Increased expression (13):
- SLC27A2 (solute carrier family 27 member 2)
- CXCL9 (C-X-C motif chemokine ligand 9)
- IGKV4-1 (immunoglobulin kappa variable 4-1)
- 1060P11.3
- WT1 (WT1 transcription factor)
- HSPA6 (heat shock protein family A (Hsp70) member 6)
- TBX2 (T-box transcription factor 2)
- CXCL13 (C-X-C motif chemokine ligand 13)
- IGHD (immunoglobulin heavy constant delta)
- LMO4 (LIM domain only 4)
- GANAB (glucosidase II alpha subunit)
- CLEC11A (C-type lectin domain containing 11A)
- ROBO1 (roundabout guidance receptor 1)

Decreased expression (26):
ACKR3, ADRB2, CDKN2A, CRYAB, DLK1, DNAJC12, EDN1, EMP1, FRZB, GJA1, JUND, LEPR, NPTX2, RBP1, RGS5, RPS11, SCNN1A, SH3YL1, STMN2, STOM, TCF4, THBD, TM4SF1, TPMT, TWIST1,
ZNF423
